Organism: Homo sapiens
Source: Harmonizome dataset Carcinogenome Chemical Perturbation Carcinogenicity Signatures
Set type: small molecule perturbation
Association: gene-small molecule perturbation associations by differential expression of gene following small molecule perturbation
Measurement: gene expression by L1000 assay

Increased expression (20):
ST3GAL5, PPP1R13B, ACAA1, WFS1, FIS1, EDEM1, TBX2, ABCA3, COQ8A, SEC24C, PTPN3, LAMP3, LY75-CD302, LPAR1, CDK20, LOC128966597, MID1IP1, PMM1, PTMA, ID3

Decreased expression (21):
- KRT14 (keratin 14)
- DSG2 (desmoglein 2)
- CYCS (cytochrome c, somatic)
- PPP2R5E (protein phosphatase 2 regulatory subunit B'epsilon)
- CCDC86 (coiled-coil domain containing 86)
- ATP6V1D (ATPase H+ transporting V1 subunit D)
- UQCR10 (ubiquinol-cytochrome c reductase, complex III subunit X)
- ITGB1BP1 (integrin subunit beta 1 binding protein 1)
- CCNB1 (cyclin B1)
- NME7 (NME/NM23 family member 7)
- IFRD2 (interferon related developmental regulator 2)
- VTI1B (vesicle transport through interaction with t-SNAREs 1B)
- ELP4 (elongator acetyltransferase complex subunit 4)
- NT5DC2 (5'-nucleotidase domain containing 2)
- CDKN2A (cyclin dependent kinase inhibitor 2A)
- TMEM115 (transmembrane protein 115)
- BLCAP (BLCAP apoptosis inducing factor)
- TRIM44 (TRIM family member 44)
- LRPAP1 (LDL receptor related protein associated protein 1)
- NDUFA9 (NADH:ubiquinone oxidoreductase subunit A9)
- CRIPT (CXXC repeat containing interactor of PDZ3 domain)

Set: CRCGN017_MCF10A.WT.HP_24H:G04
1,1-dichloroethane 97.43 um perturbation at 24 h in MCF10A.WT.HP (Carcinogenome)
